Lopinavir_Hs 766T
Homo sapiens, Harmonizome dataset Tahoe Therapeutics Tahoe 100M Perturbation Atlas

Lopinavir perturbation in Hs 766T cell line (Tahoe Therapeutics)

Set type: drug perturbation
Association: gene-drug perturbation associations by differential expression of gene following drug perturbation
Measurement: gene expression by RNA-seq

Increased expression (100):
- MYH9 (myosin heavy chain 9)
- PLEC (plectin)
- TRIO (trio Rho guanine nucleotide exchange factor)
- HSP90AB1 (heat shock protein 90 alpha family class B member 1)
- MTSS1 (MTSS I-BAR domain containing 1)
- HSP90B1 (heat shock protein 90 beta family member 1)
- ASPH (aspartate beta-hydroxylase)
- HSP90AA1 (heat shock protein 90 alpha family class A member 1)
- NPM1 (nucleophosmin 1)
- MSN (moesin)
- APLP2 (amyloid beta precursor like protein 2)
- RPL3 (ribosomal protein L3)
- TPM3 (tropomyosin 3)
- KCNMA1 (potassium calcium-activated channel subfamily M alpha 1)
- ENO1 (enolase 1)
- FLNA (filamin A)
- SRRM2 (serine/arginine repetitive matrix 2)
- MACF1 (microtubule actin crosslinking factor 1)
- MBNL1 (muscleblind like splicing regulator 1)
- SMAD3 (SMAD family member 3)
- PPP1R15A (protein phosphatase 1 regulatory subunit 15A)
- RAI14 (retinoic acid induced 14)
- RPS8 (ribosomal protein S8)
- SLC35F3 (solute carrier family 35 member F3)
- SET (SET nuclear proto-oncogene)
- ALDH3A1 (aldehyde dehydrogenase 3 family member A1)
- SLC2A1 (solute carrier family 2 member 1)
- CEMIP (cell migration inducing hyaluronidase 1)
- AKAP13 (A-kinase anchoring protein 13)
- PDIA3 (protein disulfide isomerase family A member 3)
- MAP4K4 (mitogen-activated protein kinase kinase kinase kinase 4)
- MEF2A (myocyte enhancer factor 2A)
- TOP1 (DNA topoisomerase I)
- HNRNPA1 (heterogeneous nuclear ribonucleoprotein A1)
- RPS12 (ribosomal protein S12)
- CANX (calnexin)
- RPS6 (ribosomal protein S6)
- PKM (pyruvate kinase M1/2)
- HNRNPA2B1 (heterogeneous nuclear ribonucleoprotein A2/B1)
- ANKRD11 (ankyrin repeat domain 11)
- FNDC3B (fibronectin type III domain containing 3B)
- HMGA2 (high mobility group AT-hook 2)
- ANGPTL4 (angiopoietin like 4)
- SQSTM1 (sequestosome 1)
- NAP1L1 (nucleosome assembly protein 1 like 1)
- AMOTL1 (angiomotin like 1)
- LMO7 (LIM domain 7)
- RPL37A (ribosomal protein L37a)
- RPS2 (ribosomal protein S2)
- EIF2S2 (eukaryotic translation initiation factor 2 subunit beta)
- RPL4 (ribosomal protein L4)
- RNF145 (ring finger protein 145)
- RPL23 (ribosomal protein L23)
- HDGF (heparin binding growth factor)
- CALB1 (calbindin 1)
- RPL21 (ribosomal protein L21)
- RPS15A (ribosomal protein S15a)
- EEF2 (eukaryotic translation elongation factor 2)
- SLCO4A1 (solute carrier organic anion transporter family member 4A1)
- HSPD1 (heat shock protein family D (Hsp60) member 1)
- MEGF6 (multiple EGF like domains 6)
- FNIP1 (folliculin interacting protein 1)
- ERRFI1 (ERBB receptor feedback inhibitor 1)
- KRT17 (keratin 17)
- PDE4D (phosphodiesterase 4D)
- ABTB2 (ankyrin repeat and BTB domain containing 2)
- TNIP1 (TNFAIP3 interacting protein 1)
- GBE1 (1,4-alpha-glucan branching enzyme 1)
- KMT2E (lysine methyltransferase 2E (inactive))
- HYOU1 (hypoxia up-regulated 1)
- RPL26 (ribosomal protein L26)
- TFG (trafficking from ER to golgi regulator)
- AHNAK (AHNAK nucleoprotein)
- HSPA8 (heat shock protein family A (Hsp70) member 8)
- EEF1A1 (eukaryotic translation elongation factor 1 alpha 1)
- BNIP3L (BCL2 interacting protein 3 like)
- CPNE1 (copine 1)
- NACA (nascent polypeptide associated complex subunit alpha)
- EIF4G1 (eukaryotic translation initiation factor 4 gamma 1)
- TPM2 (tropomyosin 2)
- RPL19 (ribosomal protein L19)
- PALM2AKAP2 (PALM2 and AKAP2 fusion)
- DYRK1A (dual specificity tyrosine phosphorylation regulated kinase 1A)
- PCDH1 (protocadherin 1)
- MYL6 (myosin light chain 6)
- RPS3 (ribosomal protein S3)
- ACTN1 (actinin alpha 1)
- LPP (LIM domain containing preferred translocation partner in lipoma)
- BRIP1 (BRCA1 interacting DNA helicase 1)
- PLS3 (plastin 3)
- LDHA (lactate dehydrogenase A)
- CRIM1 (cysteine rich transmembrane BMP regulator 1)
- RPL35 (ribosomal protein L35)
- RPL17-C18orf32 (RPL17-C18orf32 readthrough)
- KTN1 (kinectin 1)
- DNAJC5 (DnaJ heat shock protein family (Hsp40) member C5)
- RPSA (ribosomal protein SA)
- ASAP2 (ArfGAP with SH3 domain, ankyrin repeat and PH domain 2)
- CALR (calreticulin)
- EGFR (epidermal growth factor receptor)

Decreased expression (100):
- TIMP3 (TIMP metallopeptidase inhibitor 3)
- GAPDH (glyceraldehyde-3-phosphate dehydrogenase)
- NDRG1 (N-myc downstream regulated 1)
- DDX60L (DExD/H-box 60 like)
- IGF2 (insulin like growth factor 2)
- EMP1 (epithelial membrane protein 1)
- IL1RAPL1 (interleukin 1 receptor accessory protein like 1)
- DPYD (dihydropyrimidine dehydrogenase)
- EZR (ezrin)
- PHLDB2 (pleckstrin homology like domain family B member 2)
- GNAS (GNAS complex locus)
- ANXA2 (annexin A2)
- S100A10 (S100 calcium binding protein A10)
- CD55 (CD55 molecule (Cromer blood group))
- RBM39 (RNA binding motif protein 39)
- RPS21 (ribosomal protein S21)
- HLA-B (major histocompatibility complex, class I, B)
- ARL6IP1 (ARL6 interacting reticulophagy regulator 1)
- ZC3HAV1 (zinc finger CCCH-type containing, antiviral 1)
- B4GALT5 (beta-1,4-galactosyltransferase 5)
- CLU (clusterin)
- PODXL (podocalyxin like)
- ZNFX1 (zinc finger NFX1-type containing 1)
- ARFGEF2 (ARF guanine nucleotide exchange factor 2)
- BCL2L1 (BCL2 like 1)
- B2M (beta-2-microglobulin)
- NFATC2 (nuclear factor of activated T cells 2)
- PARP14 (poly(ADP-ribose) polymerase family member 14)
- RIGI (RNA sensor RIG-I)
- ANKRD33B (ankyrin repeat domain 33B)
- GPRC5A (G protein-coupled receptor class C group 5 member A)
- RTN4 (reticulon 4)
- NAMPT (nicotinamide phosphoribosyltransferase)
- IRF2BP2 (interferon regulatory factor 2 binding protein 2)
- MT1X (metallothionein 1X)
- STAU1 (staufen double-stranded RNA binding protein 1)
- ACTN4 (actinin alpha 4)
- CAVIN1 (caveolae associated protein 1)
- VDAC1 (voltage dependent anion channel 1)
- TXNIP (thioredoxin interacting protein)
- YBX3 (Y-box binding protein 3)
- MECOM (MDS1 and EVI1 complex locus)
- NF1 (neurofibromin 1)
- FSCN1 (fascin actin-bundling protein 1)
- PIBF1 (progesterone immunomodulatory binding factor 1)
- IFITM3 (interferon induced transmembrane protein 3)
- CD99 (CD99 molecule (Xg blood group))
- GLG1 (golgi glycoprotein 1)
- CD44 (CD44 molecule (IN blood group))
- NBEAL1 (neurobeachin like 1)
- YWHAZ (tyrosine 3-monooxygenase/tryptophan 5-monooxygenase activation protein zeta)
- SLC25A37 (solute carrier family 25 member 37)
- SERPINB5 (serpin family B member 5)
- SERINC3 (serine incorporator 3)
- MEIS2 (Meis homeobox 2)
- NPEPPS (aminopeptidase puromycin sensitive)
- TMEM135 (transmembrane protein 135)
- TMEM263 (transmembrane protein 263)
- PALLD (palladin, cytoskeletal associated protein)
- ERC2 (ELKS/RAB6-interacting/CAST family member 2)
- TAOK3 (TAO kinase 3)
- HIP1 (huntingtin interacting protein 1)
- IFITM1 (interferon induced transmembrane protein 1)
- XPR1 (xenotropic and polytropic retrovirus receptor 1)
- WSB1 (WD repeat and SOCS box containing 1)
- POTEF (POTE ankyrin domain family member F)
- RASAL2 (RAS protein activator like 2)
- NRG1 (neuregulin 1)
- ZMYND8 (zinc finger MYND-type containing 8)
- EVI5 (ecotropic viral integration site 5)
- RRBP1 (ribosome binding protein 1)
- HSPG2 (heparan sulfate proteoglycan 2)
- ITGBL1 (integrin subunit beta like 1)
- RCOR1 (REST corepressor 1)
- THBD (thrombomodulin)
- MARCKS (myristoylated alanine rich protein kinase C substrate)
- CAV1 (caveolin 1)
- MARCHF6 (membrane associated ring-CH-type finger 6)
- PPFIA1 (PPFI scaffold protein A1)
- PPDPF (pancreatic progenitor cell differentiation and proliferation factor)
- RIOK3 (RIO kinase 3)
- S100A4 (S100 calcium binding protein A4)
- SH3BGRL3 (SH3 domain binding glutamate rich protein like 3)
- ATRX (ATRX chromatin remodeler)
- ITFG1 (integrin alpha FG-GAP repeat containing 1)
- WARS1 (tryptophanyl-tRNA synthetase 1)
- RPS24 (ribosomal protein S24)
- CTNNA1 (catenin alpha 1)
- TENT5A (terminal nucleotidyltransferase 5A)
- SULF2 (sulfatase 2)
- ADAMTS6 (ADAM metallopeptidase with thrombospondin type 1 motif 6)
- S100A11 (S100 calcium binding protein A11)
- HLA-A (major histocompatibility complex, class I, A)
- FUT8 (fucosyltransferase 8)
- KPNB1 (karyopherin subunit beta 1)
- CAV2 (caveolin 2)
- IFIT3 (interferon induced protein with tetratricopeptide repeats 3)
- SKAP2 (src kinase associated phosphoprotein 2)
- REV3L (REV3 like, DNA directed polymerase zeta catalytic subunit)
- XRN1 (5'-3' exoribonuclease 1)
